Set: CPC004 HT29 6H-teniposide-10.0
Species: Homo sapiens
Database: Enrichr library LINCS L1000 Chem Pert
Set type: genes differentially expressed after treatment with a drug or compound
Resource: https://clue.io/

Up-regulated or higher (57):
ACAT2, ADSS2, AIMP2, AK1, ANO10, ANXA11, APOC4, APOOL, ASB4, ASGR2, ASRGL1, ATP2B2, ATRN, ATXN10, BECN1, BRCA2, BZW1, CBLL1, CBX6, CCND3, CCR9, CD84, CDKN2A, DDX28, DLEC1,
EIF5A2, EPHB2, EPS8, FASTKD2, FBXO38, FOLH1, GRTP1, GUCY1B1, HLF, HLTF, INPP1, ITGB3, KHDC4, KRT5, MBNL2, NFE2L2, NPBWR2, NR2F6, PCLAF, PGRMC1, PMP22, PNLIPRP2, PTMA, RARB, RBM15B,
REX1BD, SATB1, ST3GAL6, SYK, TASOR, TMEM258, TRIB1

Down-regulated or lower (80):
ACKR4, ACO2, ADARB1, ADGRG1, AKIRIN2-AS1, ALPG, AP3S2, ARHGAP33, ARHGAP35, ARL6IP4, ASMTL, ATG3, ATP2B1, ATXN1, BAD, BAIAP2, CALB2, CD55, CENPE, CEP104, CLEC7A, CLU, COL4A3, COMT, COQ8A,
CRB1, CTSE, DAXX, DCLRE1C, DEFB1, DKK3, DTNA, EFCAB11, EGFR, EIF1AX, EIF2B3, EIF5A, EPS15, ERG28, FAM149B1, FOXF1, FOXM1, GAL, GAPDH, HAVCR1, HBB, HGF, HROB, IFT74, INPP5D,
ITIH3, KAT7, KHDRBS3, MIA2, MYO10, NPAS1, NPY4R, NRG1, OXCT1, PCM1, PLCB3, PLSCR4, PPP2R5B, PRY, PSMD10, PTPRO, RASA1, RENBP, RPN1, SFI1, SFN, SLC30A3, STUM, SYNRG, ZNF783,
ZNF787, ZNF79, ZNHIT2, ZNHIT3, ZNHIT6
